# Azlocillin-800 mg/kg in Saline-Rat-Kidney-3d

Organism: Rattus norvegicus
Source: Enrichr library DrugMatrix
Set type: genes differentially expressed in rat or human cells and tissues after a compound
Resource: https://ntp.niehs.nih.gov/drugmatrix/

Up-regulated or higher (319):
Aadat, Abhd17c, Acadm, Acads, Acly, Acox1, Acsl4, Acsm2, Acta2, Acy1, Adi1, Afg3l2, Ahcy, Aifm1, Ak2, Alad, Amacr, Ankmy2, Ankrd10, Ap2m1, Apcs, Apoe, Arf4, Arf5, Aspa,
Atg16l1, Atp1b1, Atp5mc2, Atp5pb, Atp5po, Baz1b, Bckdhb, Bex3, Bkgd, Bola1, Bola3, Bsg, C5h1orf210, Ca2, Calb1, Calm2, Calm3, Canx, Ccdc22, Ccng1, Cd28, Cd63, Cdk1, Cept1, Ces1c,
Cfl1, Chchd3, Chd1l, Cisd3, Clic5, Cltc, Cltrn, Cmbl, Cmpk1, Cnn3, Col4a5, Comt, Copb2, Cops4, Coq3, Coq7, Cox5a, Cox7b, Cpeb4, Cpq, Crocc, Crtap, Crym, Cstb, Ctbp1,
Ctsl, Cx3cl1, Cxcl12, Cyb5b, Cyp2e1, Cyp4a8, Cyp4f6, Dcn, Dcxr, Decr1, Defb1, Dgkg, Dhtkd1, Dlat, Dnaaf9, Dohh, Dpagt1, Dpp4, Dpp7, Dram2, Dstn, Dus1l, Dusp11, Eci3, Egf,
Ehd1, Eif2s1, Eif3h, Eif4a1, Eif5, Enpep, Ezr, Fahd2a, Fam111a, Fbp1, Fbxw5, Fgf9, Fh, Fmc1, Fmo1, Ftcd, Fth1, Fuca1, G0s2, Gatm, Gchfr, Gclc, Gdi2, Gfm1, Ggh,
Glmp, Glod5, Glul, Gpat4, Gpx3, Grhpr, Grpel1, Gsr, Gss, Gsta2, Gstp1, Gstt3, Gucy1b2, Haao, Hadh, Hadhb, Hexa, Hif1a, Hnmt, Hnrnpm, Hprt1, Htra1, Iah1, Idh3g, Igbp1,
Igfbp3, Igsf11, Inmt, Irak1, Kat2b, Kgd4, Khk, Klk1b3, Kmt5a, Lactb2, Lamp1, Lamp2, Ldhal1, Ldhb, Lig4, LOC103690178, Lrig3, Lrp2, Lrpprc, Mal2, Man2c1, Mcee, Mcrip2, Mdh2, Men1,
Mgat1, Mgat4b, Mif, Mmp14, Mmp9, Mpc1, Mpst, Mrps23, Mrps25, Msl1, Mtarc2, Mtmr6, Napa, Ndfip1, Ndufa10l1, Ndufs2, Cbfb, Nipsnap1, Nit2, Nlgn2, Nlrp6, Nme1, Nnt, Npm1, Nt5e,
Pah, Pbld1, Pcbp4, Pdcd2, Pdgfc, Pdk2, Pdzk1ip1, Pebp1, Pgam1, Pgrmc1, Phb2, Pisd, Pitpnm1, Plcg1, Plpbp, Pmpca, Ppm1f, Ppp1cb, Ppp1cc, Prdx1, Prelid1, Prodh2, Psma2, Psmb7, Psmd11,
Psmd2, Psph, Ptcd3, Rack1, Ralb, Ranbp1, Rbis, Rbm10, Rbp1, Rdh5, RGD1564906, RGD1565889, Rpl10, Rpl12, Rpl32, Rpl39, Rpl6, Rps10, Rps15, Rps17, Rps5, Rps8, Rpsa, RT1-Da, Samm50,
Sat2, Scn1b, Scoc, Scrn2, Sdcbp, Sephs1, Sephs2, Serf2, Slc12a7, Slc16a1, Slc19a1, Slc22a1, Slc25a28, Slc25a3, Slc25a4, Slc25a45, Slc27a2, Slc3a1, Slc4a4, Slc6a8, Slc7a7, Slco1a1, Slco1a8, Snrpb, Snrpel1,
Sod1, Son, Spag9, Srsf11, Srsf5, Stmp1, Suclg1, Sult1c2a, Sypl1, Tagln2, Tarbp2, Tatdn2, Tbce, Tfam, Tfrc, Tgoln2, Thap4, Thnsl2, Timm13, Timm23, Tle5, Tmed2, Tmem134, Tmem256, Tmem50b,
Tpcn1, Trappc6a, Trim35, Trir, Tst, Tuba1b, Uba2, Ube2b, Uck1, Ugdh, Umod, Upb1, Uqcrc2, Use1, Utp3, Vdac2, Ywhah, Zfp354a, Zfp36l1

Down-regulated or lower (281):
Acaa2, Acadvl, Acss2, Actr10, Ak3, Akr1b1, Aldh6a1, Amfr, Anapc5, Ankrd13c, Anpep, Anxa5, Apoo, Arrdc1, Aspg, Atf3, Atp5f1a, Atp5f1c, Atp5mc1, Atp5mc3, Atp6ap2, Atp6v0e2, Baat, Bacc1, Bach1,
Banf1, Bcr, Bles03, Btg2, Bzw1, Camk2n1, Cavin3, Cbr4, Ccni, Cdipt, Cdkn1c, Cfap20, Cggbp1, Chd3, Chd4, Chmp5, Chst10, Churc1, Cisd1, Clcnka, Clp1, Clpx, Clta, Cmss1, Cnot7,
Coa5, Col4a1, Copz1, Cotl1, Cox19, Cryab, Cryz, Csrp1, Ctnnal1, Ctsh, Cul3, Cxxc5, Cyb5a, Cycs, Dao, Dazap1, Ddx27, Ddx6, Dennd4c, Dsp, Echdc2, Eef1b2, Eef1g, Eef2, Emc10,
Emcn, Epcam, Esam, Esd, Etnk1, Fam20c, Folr1, Fos, G6pc1, Gabarap, Gadd45a, Gars1, Gbe1, Gc, Gga3, Gk, Gnb1, Guk1, H1f0, H2az2, Hao2, Hbs1l, Hcfc1r1, Hibadh, Hk1,
Hmga2, Hmgb1, Hmgn1, Hnrnpk, Hrg, Hsbp1, Hspa5, Hspa8, Hspb6, Ibsp, Id2, Ier2, Igfbp5, Ikzf5, Irf2bpl, Isyna1, Itpa, Jagn1, Kank1, Kcna2, Kctd6, Kdelr1, Kiaa1191, Kmt5c, Lad1,
Larp4b, Ldha, LOC685548, Lrpap1, Ltbp4, Macrod1, Macroh2a1, Med25, Mgat3, Mgp, Mgst1, Mpnd, Mrfap1, Mrpl11, Mrpl16, Mrpl41, Mrps12, Mrps16, Mrps18a, Mrps24, Mrps35, Mrps5, Mrps7, Msrb1, Mtm1,
Ndufa3, Ndufa5, Ndufb10, Ndufb11, Ndufb5, Ndufb8, Nherf1, Nid2, Nit1, Npc2, Nptn, Nrep, Nudt4, Nup37, Nupr1, Odc1, Osgin1, P4ha2, Pabir1, Pck1, Pdia3, Pdlim1, Pecr, Perp, Pgap6,
Pklr, Plau, Plod2, Pnrc1, Popdc2, Ppcs, Ppp1r1b, Ppp2cb, Ppp3r1, Prkar2a, Prpf4, Prph, Psma6, Psmc4, Psme1, Psmg1, Pth2r, Ptpn11, Pts, Pxmp4, Rab17, Rab3a, Rarres2, Rela, Retsat,
RGD1565157, Rhog, Rhot1, Rnf19a, Rnpep, Rpl23, Rps11, Rps20, Rraga, Rrp1, S100a13, S100a1, S100a16, S100a4, Sdhb, Sdhd, Septin4, Sert1, Shmt2, Slc17a5, Slc22a12, Slc22a18, Slc22a2, Slc25a30, Slc7a12, Slc7a9,
Smad5, Smagp, Smpd1, Snw1, Sparc, Spp1, Spp2, Srrm2, St3gal6, Stard7, Stat3, Swi5, Tacr1, Tardbp, Tbc1d10a, Tbca, Tff3, Timm21, Tjap1, Tmem147, Tmem14c, Tmem183a, Tmem50a, Tmlhe, Tnc,
Tprg1l, Tpt1, Trap1, Tsc22d1, Tsc22d4, Tsen34, Tspan3, Tubb4b, Txn1, Txnip, Ube2z, Ubxn6, Uqcrh, Urod, Usp2, Usp5, Uxt, Vdac3, Vps26a, Vps29, Vps51, Vps72, Wbp2, Wfdc2, Wsb2,
Xpo7, Xylb, Yipf5, Ypel3, Zfp541
